Organism: Homo sapiens
Source: Harmonizome dataset Tahoe Therapeutics Tahoe 100M Perturbation Atlas
Set type: drug perturbation
Association: gene-drug perturbation associations by differential expression of gene following drug perturbation
Measurement: gene expression by RNA-seq

Increased expression (100):
FAT1, HNRNPA2B1, SLC2A1, APLP2, HSP90AB1, PPP1R15A, MGAT5, AFDN, MED13L, YAP1, CEMIP, EZR, TJP1, DSPP, GPRC5A, PLEC, GLS2, ANXA2, SLC2A3, YWHAZ, SLC12A2, RBM39, ZNF292, NDRG1, DSCAM,
RPS12, TRA2B, HUWE1, B4GALT5, CTBP2, ELF3, HNRNPA1, MYH9, CTNND1, EEF1A1, SHB, FHIP1A, HSPA8, PCBP2, RYBP, CCNL1, P4HB, CUL3, ARHGAP26, ANXA11, EEF1G, AKAP13, VMP1, NCKAP1, ABTB2,
TUFT1, DDX3X, KHDRBS3, MYO10, CTNNB1, ERO1A, GPHN, SQSTM1, BRD2, ATL2, POLR2A, TANC1, NAMPT, MYO1E, FLNA, GFPT1, KDM6A, DPY19L1, MYO5B, ACTN4, KIAA1671, GSK3B, CEP250, YWHAG, PGK1,
HIVEP2, CRIM1, LMTK2, USP9X, WAC, NPTN, SPTBN1, ITGB1, MAP4K4, CDYL, IFRD1, TSC22D2, MAT2A, DIDO1, UBE2H, RND3, SFPQ, GAPDH, AKAP9, FXR1, TEAD1, OSBPL10, ADM, HERC1, MAN1A1

Decreased expression (100):
PTMA, TMSB10, FTL, EHBP1, KRT18, HSPA5, MAML2, DLG1, ARL6IP1, GARS1, EPCAM, EGR1, EIF1, H1-0, PABPC1, FTH1, IER3, GOLGA4, TMSB4X, UBC, LOC102724023, SCD, RPS24, PARP14, HSPD1,
RPL32, PPDPF, RAD21, DLC1, SLC38A1, CALM2, KRT8, MX2, SERPINE2, PPARG, S100A6, RPL18, RPL35A, CUX1, EPB41L1, RSL1D1, ZBTB7A, SLC20A2, ARF1, ZMYND8, MKI67, GCC2, CD2AP, CMSS1, CBX3,
TMEM41B, LARS1, ROCK2, LOC112694756, TPX2, HMGB2, GSTP1, SLC25A36, LAMA4, MYL12B, RPS21, ARFGEF2, RPS19, GTF2IRD1, NIPBL, INPP4B, PHLDB2, PLSCR1, ANKIB1, ZC3HAV1, HMGB1, SMURF2, CDC42BPA, GMDS, SDC4,
CDK12, ASTN2, KLF10, H3-3B, TAF1D, WAPL, HSP90B1, TFDP2, PSMA7, NF1, TGFA, CTSD, MYOF, SRRM3, TARS1, RPL36A, MATR3, TRPC4AP, CCND1, TAF15, CCT4, STAU1, UPF2, PATJ, ARHGAP35

Set: Methylprednisolone succinate_SW1417
Methylprednisolone succinate perturbation in SW1417 cell line (Tahoe Therapeutics)
